acetylsalicylic acid-2664
Homo sapiens, Harmonizome dataset CMAP Signatures of Differentially Expressed Genes for Small Molecules

Set type: small molecule perturbation
Association: gene-small molecule associations by differential expression of gene following small molecule perturbation
Measurement: gene expression by microarray

Increased expression (96):
CD300C, MTUS1, NCOA2, IL11, SERPINE1, SAP30, MRC2, TSPAN9, STYK1, GK3, STON1, HIPK3, ACADS, BGLAP, FKRP, FFAR3, AHCYL1, HNMT, CCT8, MMP3, SYNPO, AMDHD2, SPAG1, USP6NL, RYR1,
PXN, SSTR4, RANBP1, GRAP, PGBD5, NUMA1, SHMT1, AURKA, KLHL27, BLZF1, C4BPA, TRPS1, IGL, CAT, CASK, HLA-DOA, DDX51, ATP5MC2, SMAD5, UBR4, FHL1, VCX2, DIAPH2, LILRA2, POU2F2,
GPR21, GSTT4, FEZ2, DAPK2, CREM, ATP6V0A2, RPL23AP32, NQO1, TRIM45, PGCKA1, ZCCHC4, KRT86, ANG, CREBBP, CATSPERZ, TRIM25, MAN1A1, STK11, CNOT3, CUL7, SKP2, PPP4R3B, SHOX2, CFP, ALDH4A1,
FBLN1, OTULINL, STX11, LOC730101, SERINC5, OR7C1, HOXA1, PTPRK, PPARA, KCTD20, PBXIP1, COPE, RASAL2, SEMA4C, CRYBG2, INF2, ZNF362, PDLIM5, TAS2R1, CCDC9, PRSS22

Decreased expression (99):
TIGD6, KDM8, LYPLA2P1, MEGF8, SLC12A8, POM121, MAGEB2, SLC67A1, PYGB, PLA2G15, MCPH1, IL12RB1, ZNF76, ALG12, CRYGC, CLCN2, DTX2, FOXRED2, ERO1B, ABCC6, TFAP4, LOC100287590, HRH2, BATF, TRMT9B,
MBL1P, OR2F1, SPATA1, SCAMP4, HNRNPA3P1, HPR, STEEP1, CLCF1, NPIPB3, DSPP, C8A, POLL, PKD2L2, CPTP, GNA12, HAMP, BRAF, PMP22, OLR1, PRF1, LINC00597, RETN, H2BC15, DNAJC28, NACA2,
IL1RAPL2, FARP2, FRMPD1, EPHB6, PPFIA4, GPR68, LIN7B, RAB3IL1, NAG18, NXF2, ZNF345, MAP3K1, MRPS18C, HP, MLPH, SPATA2L, FLT4, PLTP, NLGN1, DOK3, POLH, TNS2, GPR65, FBRS, CLIP2,
TSPOAP1, AEN, NFKBIL1, H2AC14, FZD4, PRSS12, CNN1, CX3CR1, TNFRSF8, ADAM2, SYTL2, ADGB, FBXL2, UPB1, TMEM212, CIAO3, TMEM120B, PAFAH1B2, NPFFR1, RPL13P5, SIX3, CYP39A1, SCN10A, RBFOX1
